Set: caffeic acid-6753
Species: Homo sapiens
Database: Harmonizome dataset CMAP Signatures of Differentially Expressed Genes for Small Molecules
Set type: small molecule perturbation
Association: gene-small molecule associations by differential expression of gene following small molecule perturbation
Measurement: gene expression by microarray

Increased expression (99):
ADCY9 AFF2 ALDH1B1 ATF7IP BEX1 BMP8B C2CD2L CACNA2D2 CACNG1 CALD1 CAMK2A CD33 CD58 CEND1 CFH CHRNA10 CHRNA9 CNOT9 COL14A1 COL5A1 CTNS DAPK3 DCHS2 DGCR5 DHODH
DHRS7 DPF3 EEF1D EFR3B ERAP1 F10 FCAR FGA FGF16 FGFR4 FLI1 FLOT1 FOXN2 FSCN3 FUS GAP43 GATA3 GNRH1 GUK1 HLA-DPA1 HPS1 HTR1E IGFALS IL11RA KCNJ13
KCNS3 KRT32 LBP LRCH4 LRRFIP1 MEF2D MST1 MX1 NIPSNAP3B NOTCH4 PADI2 PAOX PARP11 PARVA PATJ PAX2 PDGFA PDK3 PHF7 PHOX2A PMFBP1 PRIM2 RET RIOK3 RPL14
RPLP2 RPS11 RUBCNL RUNX1 S100A13 SIGLEC8 SLC12A5 SLC16A3 SLC3A1 SRD5A2 TFPI THBD TIMELESS TK2 TMEM231 TMSB15A TNKS TTLL4 YIPF4 ZFP30 ZNF117 ZNF214 ZNF639 ZNF76

Decreased expression (98):
- FBXW7 (F-box and WD repeat domain containing 7)
- SPAG7 (sperm associated antigen 7)
- IPO8 (importin 8)
- IFT140 (intraflagellar transport 140)
- MBTPS2 (membrane bound transcription factor peptidase, site 2)
- GNA14 (G protein subunit alpha 14)
- LNPEP (leucyl and cystinyl aminopeptidase)
- LMO7 (LIM domain 7)
- PKD2L2 (polycystin 2 like 2, transient receptor potential cation channel)
- HOOK1 (hook microtubule tethering protein 1)
- PLXNA3 (plexin A3)
- PRB3 (proline rich protein BstNI subfamily 3)
- HP1BP3 (heterochromatin protein 1 binding protein 3)
- CCDC106 (coiled-coil domain containing 106)
- HELZ (helicase with zinc finger)
- JHY (junctional cadherin complex regulator)
- EFNA3 (ephrin A3)
- EXOC5 (exocyst complex component 5)
- POLM (DNA polymerase mu)
- CPZ (carboxypeptidase Z)
- FAAP100 (FA core complex associated protein 100)
- EPHA7 (EPH receptor A7)
- LIME1 (Lck interacting transmembrane adaptor 1)
- HLCS (holocarboxylase synthetase)
- HIVEP3 (HIVEP zinc finger 3)
- ERMAP (erythroblast membrane associated protein (Scianna blood group))
- B3GNT2 (UDP-GlcNAc:betaGal beta-1,3-N-acetylglucosaminyltransferase 2)
- SCGB2A2 (secretoglobin family 2A member 2)
- ATAD5 (ATPase family AAA domain containing 5)
- EML4 (EMAP like 4)
- RRAGB (Ras related GTP binding B)
- ATP1A3 (ATPase Na+/K+ transporting subunit alpha 3)
- GTF2I (general transcription factor IIi)
- CHM (CHM Rab escort protein)
- FCGRT (Fc gamma receptor and transporter)
- EGR2 (early growth response 2)
- CIDEB (cell death inducing DFFA like effector b)
- RNF146 (ring finger protein 146)
- ANKFY1 (ankyrin repeat and FYVE domain containing 1)
- SCN1B (sodium voltage-gated channel beta subunit 1)
- NABP1 (nucleic acid binding protein 1)
- KIAA0319L (KIAA0319 like)
- WDR4 (WDR4 tRNA N7-guanosine methyltransferase non-catalytic subunit)
- MAP3K2 (mitogen-activated protein kinase kinase kinase 2)
- OBSCN (obscurin, cytoskeletal calmodulin and titin-interacting RhoGEF)
- NEK11 (NIMA related kinase 11)
- FRS2 (fibroblast growth factor receptor substrate 2)
- LAMC3 (laminin subunit gamma 3)
- CYP20A1 (cytochrome P450 family 20 subfamily A member 1)
- SERGEF (secretion regulating guanine nucleotide exchange factor)
- GRB7 (growth factor receptor bound protein 7)
- UGT8 (UDP glycosyltransferase 8)
- SLC22A1 (solute carrier family 22 member 1)
- PDE12 (phosphodiesterase 12)
- USP19 (ubiquitin specific peptidase 19)
- DHX57 (DExH-box helicase 57)
- RUSC2 (RUN and SH3 domain containing 2)
- TAF4B (TATA-box binding protein associated factor 4b)
- CLCN6 (Cl-/H+ antiporter 6)
- SLC20A2 (solute carrier family 20 member 2)
- GTF2A1 (general transcription factor IIA subunit 1)
- IFI6 (interferon alpha inducible protein 6)
- HOXC10 (homeobox C10)
- GPR39 (G protein-coupled receptor 39)
- RAC3 (Rac family small GTPase 3)
- POMT2 (protein O-mannosyltransferase 2)
- SYTL2 (synaptotagmin like 2)
- IFIT3 (interferon induced protein with tetratricopeptide repeats 3)
- UNC119 (unc-119 lipid binding chaperone)
- ARRB2 (arrestin beta 2)
- SLC9A2 (solute carrier family 9 member A2)
- BAHCC1 (BAH domain and coiled-coil containing 1)
- ZNF667 (zinc finger protein 667)
- SENP2 (SUMO specific peptidase 2)
- TRIM25 (tripartite motif containing 25)
- PCDHA5 (protocadherin alpha 5)
- KCNN1 (potassium calcium-activated channel subfamily N member 1)
- CAMKMT (calmodulin-lysine N-methyltransferase)
- CLN6 (CLN6 transmembrane ER protein)
- TIMM50 (translocase of inner mitochondrial membrane 50)
- TRMU (tRNA mitochondrial 2-thiouridylase)
- VPS33A (VPS33A core subunit of CORVET and HOPS complexes)
- PRAMEF10 (PRAME family member 10)
- PARM1 (prostate androgen-regulated mucin-like protein 1)
- CD3D (CD3 delta subunit of T-cell receptor complex)
- MAP3K7CL (MAP3K7 C-terminal like)
- ZNF675 (zinc finger protein 675)
- CDC37L1 (cell division cycle 37 like 1, HSP90 cochaperone)
- SCIN (scinderin)
- PRSS8 (serine protease 8)
- CWF19L1 (CWF19 like cell cycle control factor 1)
- KDM8 (lysine demethylase 8 (putative))
- MOCS3 (molybdenum cofactor synthesis 3)
- GRAMD4 (GRAM domain containing 4)
- CEP162 (centrosomal protein 162)
- GCNT2 (glucosaminyl (N-acetyl) transferase 2 (I blood group))
- STARD3 (StAR related lipid transfer domain containing 3)
- TBC1D22B (TBC1 domain family member 22B)
